Gene set: CPC006 NCIH596 6H-pi 103 hydrochloride-11.1
Species: Homo sapiens
Database: Enrichr library LINCS L1000 Chem Pert
Set type: genes differentially expressed after treatment with a drug or compound
Resource: https://clue.io/

Up-regulated or higher (97):
ACLY, ACOT9, ADA, ADCY9, ADGRE5, ADK, AGL, ALDH3A2, API5, ARHGEF17, ATN1, ATP2A3, ATP2C1, ATP6V0E1, BAZ2A, BHLHE40, CA4, CALY, CCDC144A, CCL2, CDS2, CEMP1, CLCNKB, CLINT1, CNOT6,
CPNE3, CSNK1G3, CTTN, CUL9, CYP2R1, DBI, DEFB1, DERA, DSN1, DTNA, EAF2, ELP4, EPHA3, ESYT1, ETAA1, FAM234B, FFAR2, FOSL2, FRS2, FUBP1, GABBR2, GCLC, GOLPH3L, GUF1, HAVCR1,
HDAC6, HFE, HIGD1B, HNRNPH2, HNRNPL, IMPDH1, INO80B, ITGB3, ITGBL1, ITPK1, ITPR1, KAZN, KCNF1, KIF22, KNG1, KRT10, LDLRAP1, LOC100499177, MAGOHB, MTCL1, NPR2, NPY4R, NR2F6, NRG1, NTRK2,
OSBPL7, PMP22, PMPCA, PNLIPRP2, PRAMEF11, PTK2B, PTPRC, QKI, RANBP9, REEP4, SNHG20, SOX11, ST3GAL6, SULT1E1, TAPBPL, TBC1D1, TBXA2R, TEAD3, TGM2, UBR7, XK, XPNPEP3

Down-regulated or lower (69):
- PPIL2 (peptidylprolyl isomerase like 2)
- HFE (homeostatic iron regulator)
- DNAJC4 (DnaJ heat shock protein family (Hsp40) member C4)
- ANKRA2 (ankyrin repeat family A member 2)
- CCDC25 (coiled-coil domain containing 25)
- PSMC6 (proteasome 26S subunit, ATPase 6)
- AMIGO2 (adhesion molecule with Ig like domain 2)
- HLTF (helicase like transcription factor)
- RITA1 (RBPJ interacting and tubulin associated 1)
- SH3BP5 (SH3 domain binding protein 5)
- KEAP1 (kelch like ECH associated protein 1)
- CAV1 (caveolin 1)
- PVRIG (PVR related immunoglobulin domain containing)
- CNOT8 (CCR4-NOT transcription complex subunit 8)
- APRT (adenine phosphoribosyltransferase)
- CRHR2 (corticotropin releasing hormone receptor 2)
- RAB27A (RAB27A, member RAS oncogene family)
- DPYD (dihydropyrimidine dehydrogenase)
- RAI14 (retinoic acid induced 14)
- AP3S2 (adaptor related protein complex 3 subunit sigma 2)
- MELK (maternal embryonic leucine zipper kinase)
- CASP1 (caspase 1)
- HSPH1 (heat shock protein family H (Hsp110) member 1)
- ACAA1 (acetyl-CoA acyltransferase 1)
- DMD (dystrophin)
- CRB1 (crumbs cell polarity complex component 1)
- HLF (HLF transcription factor, PAR bZIP family member)
- EML3 (EMAP like 3)
- HEBP1 (heme binding protein 1)
- ARHGAP25 (Rho GTPase activating protein 25)
- CEACAM5 (CEA cell adhesion molecule 5)
- CD86 (CD86 molecule)
- CENPC (centromere protein C)
- NRSN2 (neurensin 2)
- AQP1 (aquaporin 1 (Colton blood group))
- IGHM (immunoglobulin heavy constant mu)
- CREB3L1 (cAMP responsive element binding protein 3 like 1)
- CLEC1B (C-type lectin domain family 1 member B)
- ASIC2 (acid sensing ion channel subunit 2)
- BRCA2 (BRCA2 DNA repair associated)
- PAFAH1B3 (platelet activating factor acetylhydrolase 1b catalytic subunit 3)
- CDV3 (CDV3 homolog)
- ATF5 (activating transcription factor 5)
- ASH1L (ASH1 like histone lysine methyltransferase)
- CORO1A (coronin 1A)
- ASGR2 (asialoglycoprotein receptor 2)
- CAT (catalase)
- HADHA (hydroxyacyl-CoA dehydrogenase trifunctional multienzyme complex subunit alpha)
- DNAJC12 (DnaJ heat shock protein family (Hsp40) member C12)
- COL11A2 (collagen type XI alpha 2 chain)
- TALDO1 (transaldolase 1)
- BTD (biotinidase)
- APOE (apolipoprotein E)
- AGGF1 (angiogenic factor with G-patch and FHA domains 1)
- ADRB3 (adrenoceptor beta 3)
- DYNC2LI1 (dynein cytoplasmic 2 light intermediate chain 1)
- CILP (cartilage intermediate layer protein)
- RNH1 (ribonuclease/angiogenin inhibitor 1)
- BBS4 (Bardet-Biedl syndrome 4)
- GUCY1A2 (guanylate cyclase 1 soluble subunit alpha 2)
- ALDOA (aldolase, fructose-bisphosphate A)
- B3GALT1 (beta-1,3-galactosyltransferase 1)
- AURKA (aurora kinase A)
- IGFBP1 (insulin like growth factor binding protein 1)
- ATP2B2 (ATPase plasma membrane Ca2+ transporting 2)
- ABCA2 (ATP binding cassette subfamily A member 2)
- NCK2 (NCK adaptor protein 2)
- ALDH9A1 (aldehyde dehydrogenase 9 family member A1)
- CCR9 (C-C motif chemokine receptor 9)
